Organism: Homo sapiens
Source: Enrichr library LINCS L1000 Chem Pert
Set type: genes differentially expressed after treatment with a drug or compound
Resource: https://clue.io/

Up-regulated or higher (88):
APOA1, PDGFRL, APEH, GTF2H3, APOBEC3A, BRD4, DTX2, BAP1, PKP3, ARHGAP22, CCNF, CNKSR1, ARHGAP35, NOX4, TLCD3A, PPP1R17, CST6, CREB1, EDEM1, EPS15, CSNK1G3, ANKRA2, DCAF11, ASMT, ARHGAP19,
NOSIP, IKBKB, ALDOB, DDB2, AKAP13, ARL4C, DLEC1, CYP4F11, CASP10, CYTH1, FOXG1, ACVR1, NKAPD1, ABCA4, C19orf53, ATAD2, COMMD4, APC2, MYLK, UTP25, CYP1A2, GHR, RPAIN, PPARG, CACTIN,
TBXA2R, IFT122, MPC2, CDKN2D, AP3S2, PPFIBP1, HERC5, BIRC2, SLC5A6, ALDH4A1, CASC3, TCP11L1, TXNRD2, FLJ42627, GPC4, SULT1E1, APOE, FAM135A, ACTL7A, EHD2, INF2, NUP214, COCH, STIMATE, IKBKE,
GNL3L, CCDC92, ABHD6, GUCY1B1, SPACA9, NR1H2, COL19A1, GTF2F1, PLCE1, ACO2, HTR3A, POU4F2, AKT1

Down-regulated or lower (83):
HDGFL3, BCAT1, CCL19, CCL4, ZNF783, GTF2A1, OXCT1, TP53BP1, MYL9, SATB1, CD84, CDKL5, CNOT3, CDK10, GABRR2, AFF1, ZNHIT6, CD86, ANKRD12, DAXX, ZNHIT3, FUBP1, RAB11FIP2, KNOP1, AURKA,
YRDC, IREB2, HNRNPH2, AP4S1, CNIH1, ZNF586, APOOL, BTN3A1, BCAR3, TOR1A, HMGCR, APAF1, CD81, DECR2, CEP135, TIMELESS, ZNHIT2, EHMT1, B3GALT1, C6orf62, CEBPB, CORO1A, ZNF83, CHL1, BAD,
ESRRA, ATP6V1D, CNOT8, NREP, BSPRY, C2CD2, GFRA2, GFI1B, CAT, CEND1, PLEKHH3, ZNF79, ARMH3, ATF4, FERMT2, NCK2, KIFBP, KLHL35, ANKRD36BP2, ZNF91, DPY19L2P2, CCL5, OR10J1, EPHB2, CLN3,
DNPH1, MELK, ZSCAN2, ZNF821, ASB1, KRIT1, ARHGEF40, ZSCAN18

Gene set: CPC012 A549 24H-BRD-A51777634-10.0
